Gene set: S0-EE-YEL3_0.1uM
Species: Homo sapiens
Database: Harmonizome dataset NIBR DRUG-seq U2OS MoA Box Gene Expression Profiles
Description: Dose=0.1uM, N-(4-{5-[3-(Acetylamino)phenyl]-2-(2-Aminopyridin-3-Yl)-3h-Imidazo[4,5-B]pyridin-3-Yl}benzyl)-3-Fluorobenzamide, allosteric AKT inhbitor targeting AKT1 (Novartis, 56965952)
Link: https://pubchem.ncbi.nlm.nih.gov/compound/56965952
Set type: drug perturbation
Association: gene-drug perturbation associations by differential expression of gene following drug perturbation
Measurement: gene expression by RNA-seq

Increased expression (35):
- LGALS1 (galectin 1)
- COX5B (cytochrome c oxidase subunit 5B)
- NDUFB11 (NADH:ubiquinone oxidoreductase subunit B11)
- ELOB (elongin B)
- TIMP1 (TIMP metallopeptidase inhibitor 1)
- RPLP2 (ribosomal protein lateral stalk subunit P2)
- EEF1D (eukaryotic translation elongation factor 1 delta)
- S100A9 (S100 calcium binding protein A9)
- RPL35 (ribosomal protein L35)
- RPS9 (ribosomal protein S9)
- NENF (neudesin neurotrophic factor)
- NDUFA11 (NADH:ubiquinone oxidoreductase subunit A11)
- RPL28 (ribosomal protein L28)
- S100A11 (S100 calcium binding protein A11)
- RPS26 (ribosomal protein S26)
- LSM7 (LSM7 homolog, U6 small nuclear RNA and mRNA degradation associated)
- UBC (ubiquitin C)
- C12orf57 (chromosome 12 open reading frame 57)
- S100A6 (S100 calcium binding protein A6)
- RPS15 (ribosomal protein S15)
- BLVRB (biliverdin reductase B)
- NDUFB7 (NADH:ubiquinone oxidoreductase subunit B7)
- GSTP1 (glutathione S-transferase pi 1)
- RPL10A (ribosomal protein L10a)
- FAU (FAU ubiquitin like and ribosomal protein S30 fusion)
- FAHD2A (fumarylacetoacetate hydrolase domain containing 2A)
- APRT (adenine phosphoribosyltransferase)
- TUBB4B (tubulin beta 4B class IVb)
- CD300LB (CD300 molecule like family member b)
- RPL19 (ribosomal protein L19)
- PSMB6 (proteasome 20S subunit beta 6)
- RPL15 (ribosomal protein L15)
- C19orf33 (chromosome 19 open reading frame 33)
- ATP5MC3 (ATP synthase membrane subunit c locus 3)
- DDTL (D-dopachrome tautomerase like)
